Screen: Cell-essential genes in LN-443
Species: Homo sapiens
Database: BioGRID ORCS
Description: To identify gene hits at an FDR < 0.05, ORCS estimated FDRs for the CERES Avana dataset using customized gold-standard positive and negative sets of genes. The custom positive set included genes essential in at least 90% of cell lines in both the CERES Avana dataset (PMID:29083409) and the 10 lines included in Bertomeu et al. (PMID:29038160). The custom negative set included genes essential in zero cell lines from one of the two datasets and in <=10% of the other dataset.
Cells: LN-443 (Glioblastoma Cell Line)
Setup: Timecourse, 21 Days
Phenotype: cell proliferation
Library: Avana (CRISPRn, knockout, Cas9)
Format: Pool, negative selection
Genes scored: 17670
Analysis: CERES
Hit criterion: Score.2 (FDR) < 0.05
Study: Meyers RM (2017), PMID 29083409

Hits (1770):
PSMB3 CCT3 RPL37 CDC123 PSMA6 SARS1 SNRPD1 RAN EIF2S1 PSMA3 KPNB1 MASTL POLR2J RABGGTB SNRPF ETF1 PHF5A PSMB6 SMU1 YARS1 DYNLRB1 ESPL1 CHAF1B PSMA1 POLR3A
PSMD14 CHEK1 BUB3 CDK7 PAFAH1B1 PPWD1 INTS11 LSM2 KIF11 PSMA2 VPS25 AIRIM SNRNP200 DPAGT1 BUD31 EEF2 PSMB4 TUBB PSMB5 POLR1C RPL23 VCP WBP11 CCT4 ATP6V1F
NUDT21 GINS2 NEDD1 RPL18 SRSF2 HAUS1 UTP15 RPL12 CDK1 POLR2L POLR3H XAB2 ATP6V0C PDRG1 SPC24 FARSB ANKLE2 MIS18A RBM22 XPO1 NEDD8 PSMD7 NUP133 PRPF19 CLNS1A
SF3A1 GGPS1 KIF18A RUVBL1 TOP2A TXNL4A SDE2 AURKB RPS20 PFDN2 SNRPA1 PSMA5 RPS11 LYRM4 RPS13 WEE1 NARS1 CDC45 UTP4 MED8 DONSON POLR2I MAK16 SNRPE SNRPB
PPP2R1A TRMT112 RNGTT RFC2 DBR1 HNRNPK ATP6V1B2 RABGGTA SOD1 PRPF31 CENPN RPL11 NELFB CDC16 RRM2 UBL5 SF1 PRPF38A PSMA4 ACTL6A INTS9 HSPA9 SNRPD2 TBC1D3C POLR2A
RUVBL2 RPS29 TARS1 MED1 EFTUD2 PRPF8 RPL7 PUF60 LSM8 FBL CDCA8 RRP12 MTBP CDC27 SYS1 WDR82 SS18L2 TBCB TRNT1 RRM1 CPSF4 UBTF PFDN6 GUK1 POLR3B
MMS22L MED11 HNRNPH1 SNAPC5 MED30 DDX56 GRB2 RPS15A ANAPC4 NUF2 PCNA RFC3 DNAJC17 DDB1 ANAPC11 MTOR ZMAT2 LUC7L3 PELP1 POLD3 RACK1 BIRC5 FAU CDC23 CENPK
RPP21 SRBD1 SNU13 DHX37 TIMM10 COPB2 TSR1 ELOB RPA1 DDX49 SF3B4 SSU72 CHD4 ZPR1 DTL PRKRA MYC PRELID1 RNPC3 RPL4 U2AF2 DNAJC9 TIMELESS AARS1 CIAO1
POLR2B BRF2 WDR18 POLR1A RPS6 SEC13 SUPT6H WDR43 SPOUT1 DDX10 PSMA7 RPS9 COPA NSF ALDOA RPS17 SBDS SNW1 GPN1 PRC1 PSMG4 URB1 PCBP2 CDC5L CWC22
POLR2E RCC1 EIF2B3 RSL24D1 SF3B3 WDR77 RPL27 METTL16 NAA15 ISCU LRR1 ALG11 POLR2D EAF1 CARS1 RPAIN NHLRC2 TXN UBR4 RPL5 COPB1 PMPCA TRRAP GEMIN6 DHX15
THAP1 ARL2 RPL9 KARS1 RBM8A EXOSC8 HYOU1 NCAPD3 CHMP6 POP5 TCP1 TTC27 RPL10A RPL14 PLK1 UBIAD1 BUD23 GAPDH POLR3K PRMT5 DDX55 SRP54 EIF4A3 EIF3I LONP1
COPG1 CENPW PAK1IP1 NCAPG WDR73 CPSF1 MVK GTPBP4 MTREX OSGEP PRIM1 EIF3A SRSF7 RPS24 ARMC7 LSM7 PSMD6 SRSF1 PWP2 TUBG1 SRSF3 NUP205 SNRPB2 PRPF6 POLR2H
QARS1 CCT6A HARS1 NOL10 ECD CPSF3 RACGAP1 SNRNP25 ATP6V0B HAUS5 POLR1B EIF3B PSMC5 ATP2A2 TRAPPC1 DUT SNAPC1 NFS1 PSMD4 PPP1R8 NIP7 DDX23 SF3A2 RPS23 U2AF1
RPP40 TRAPPC4 ECT2 ATP6V1A TONSL PRMT1 FEN1 CCT2 TUBGCP2 LTO1 PSMD11 JAZF1 TUBA1C RPS16 GEMIN5 CCNA2 RPS19 SEC61A1 NAA50 SFPQ MSTO1 WDR55 RPS3 NACA CLTC
CNOT3 SBNO1 RPLP0 SLU7 CRCP TUT1 NUP85 COPS3 GTF2B PSMD3 PCBP1 NUP93 ARCN1 CCT8 USP5 DHDDS TBC1D3H IARS1 YJU2 RPL24 DYNC1I2 ATP1A1 SEPHS2 DDX47 TOP3A
ACTR2 PPP1R12A SEH1L TRAPPC3 CSE1L GPN2 COPS5 NUP43 DDX54 KRR1 SNRPC CNIH4 EIF3CL WDR3 NCBP2 NDC80 ALG1 EIF1AD RPL8 PDCD11 SCAP CFAP298 DHX33 URI1 CHMP4B
CDK9 RPL17 YKT6 VRK1 CDC7 MAGOH RPL18A ARIH1 DCTN5 RIC1 UTP20 DDX42 CCT5 SAP18 DYNC1H1 CIAO3 MARS1 INTS3 COPS6 DHX8 CTCF OIP5 SMC3 CKAP5 SAE1
TARDBP ELL NCAPG2 GPN3 PSMD13 MCM7 INTS4 RPL19 USP36 ILF2 SNRPG EIF3E ABCE1 IMP4 VHL ILF3 AHCTF1 NIFK WDHD1 TRIT1 CCND1 PYROXD1 CHAF1A BUB1B MAD2L1
RPP30 SF3B5 TOMM22 UBE2I NCBP1 LSM6 BRIX1 COPZ1 PABPN1 RSL1D1 RPL31 RBM14 RPS14 CDC20 ZCRB1 SCFD1 ISY1 SAP30BP SNAPC2 PSMB2 PPA1 ANAPC15 POLE2 IPO11 MED17
RPLP2 RPS8 NCAPH2 CAPZB RPP25L SMC2 TAF6 SF3B1 PPP1R7 RPS27A SNRNP27 SASS6 EPRS1 HMGCS1 POTEG TAF5 SLC39A7 ALG2 GTF2A2 TBCD GTF3A FOXD4 EIF5 PLK4 XRCC6
NDC1 NPLOC4 TAF1C SART3 HJURP HEATR1 SPC25 PELO CHMP2A MCM6 RAD21 RPA3 DMAP1 DAD1 TBCA NOL9 MED9 TANGO6 MMS19 LSM3 RPTOR SGO1 RAE1 WDR74 TNPO3
EEF1A1 PRPF38B ACTR1A BRD4 HINFP UBE2M EXOSC5 CDIPT RPS25 SMG6 RPL3 TRAPPC11 MDN1 PSMB7 CRNKL1 ANAPC2 RPL26 FAM25G COPS8 VPS54 WDR75 MED26 MCM5 BORA MCM4
PFDN5 VARS1 GINS1 HAUS4 PHB1 POLE PMPCB SUPT5H VPS28 PMF1 NOP58 GINS4 CDC73 PTPN23 CHERP BMS1 CLP1 CENATAC PHB2 HDAC3 PMVK MAU2 RFT1 EIF2B1 PFDN1
SEC61G POLR2K EIF3G METTL14 TXNRD1 THOC7 SNUPN NOP2 NUP160 COG3 PPIE PPAN WDR70 PPP4C INTS1 TBCC PSMD1 RAB6A RBM19 RPS28 DDX41 DHX9 NOP16 DCTN6 POLD1
TRAIP TSPYL5 NUTF2 ZNF830 TRIAP1 ZNHIT2 AQR CTDP1 IPO13 EIF5A PAXBP1 GRPEL1 IK SMN2 RFC5 SYMPK POLR1H CDK4 EXOSC4 SRRM1 SACM1L GSPT1 BYSL ELAC2 SRP14
NLE1 LETM1 PSMG3 RPS18 TPX2 RBM48 MIS12 POLR3F SPDL1 ZBTB35 SEPSECS RBBP6 RPL32 HAUS3 CDC6 NOP10 C19orf25 NOC4L DDX59 KCMF1 WDR5 EIF2B2 BANF1 TTI1 WARS1
GARS1 HSPE1 SUPT16H POLR1F KIF23 SON SMC6 DNAAF10 FNTB ALG14 UBA2 RPAP1 SSRP1 MVD THG1L LSM5 NRF1 EIF3D GPS1 HSPA5 ZBTB11 MED4 KANSL3 NSMCE1 ITGAV
RPA2 AFG2B NOC3L EXOSC2 SEM1 SNF8 PPIL4 TGS1 SHQ1 RPP14 CDC42 MAT2A H3C15 HNRNPM RPF2 CHORDC1 NOP56 DARS1 SRP72 RBM25 NUP155 SF3B6 PRPF40A SRP9 NAT10
POP7 POLR2C SNRNP35 CCNH SNRNP70 RPL35 CEBPZ RPN1 RTCB YEATS4 MED7 TAF7 SNAPC3 CDC37 HNRNPL NXF1 RANGAP1 NVL THOC3 ANAPC1 KIF20A NMD3 CENPA DHPS TLN1
PABPC1 HMGCR ARPC4 IMP3 ST20-MTHFS RPS12 PPARGC1B UQCRH MED6 PCF11 HSPD1 NAPG RNF4 WDR12 EMC3 EXOSC6 VIRMA XRN2 PAM16 CPSF2 XPO5 STX18 CIAO2B MFAP1 CHMP5
TOE1 IARS2 KRABD5 NOL6 DNM1L SRSF11 SUGT1 HYPK RMP64 ZNF207 ORC6 NBAS GTF2H2C USPL1 MED22 PSMC3 KIN PCID2 NOP14 PLRG1 DCTN2 TRAPPC8 ZMAT5 POLR3C LARS1
NUS1 POLR2F SMC5 TUBA1B DOHH NAE1 POLR2G VMA22 RIOK1 RPL7A ZNF559 NHP2 ACTR8 CSTF1 CCNL1 FARSA ACTR6 POLR1E PTK2 SKA3 TOP1 EXOSC9 DSN1 RPS7 TUBGCP5
KAT8 SMC4 UBA3 CDK2 VPS51 UTP18 HNRNPC PKM TICRR SMG5 EXOSC10 URB2 RPAP2 RPL15 NAPA MNAT1 MCM2 NMT1 PES1 SENP6 PSMD2 AAAS NBEAL1 RPL23A COPE
NUP88 RNMT SYF2 RPL38 EIF6 PPP1R11 H2BC11 DDOST RBBP4 RPAP3 UTP23 NELFA NOB1 EIF2B4 SSB EBNA1BP2 FERMT2 FCF1 METAP1 EXOSC7 FDPS CDCA5 PGAM1 PDCD5 TMA16
UFD1 SNAPC4 AURKA RAB35 CDK11A PREB NIPBL CRKL PSMD12 CTNNBL1 PSMC6 RBMXL1 NDOR1 SF3A3 SLC7A6OS INTS7 NUBP2 ZNG1B UPF2 CUL1 HSPE1-MOB4 GET3 NUP62 MEPCE POLA2
ZNF492 SNRPD3 HAUS6 TOMM20 NRDE2 ERCC2 AGAP6 ANAPC5 RPS3A DPH3 TBCE DNAJC8 USP8 HNRNPU UTP6 SMNDC1 ITGB5 STX5 GMPPB EIF4B GTF3C6 BRAT1 VMA12 UTP3 CSNK2B
TINF2 TXNL4B SKIC8 CEP131 TFIP11 RBM28 TPI1 RAD51 TIMM9 JTB GAK LSM11 RARS1 SPCS2 OTOP1 TUBGCP3 SKP1 BRD2 RPL37A HIRA KDSR SIN3A CUL2 ARPC3 DDX19A
DDX11 TPR EEFSEC RBM17 SETD1A TUBGCP4 FDXR ATP6V1E1 ERH COG2 GGTLC2 NSA2 ELP5 RRP1 RBBP5 TIPIN DDX51 ARFRP1 SPDYE1 CCAR1 MBTPS1 PPP1R10 GJA3 POLR3E GTF2E1
TSEN54 ATR LRRC37A3 CHMP3 CDT1 SPCS3 TRAPPC5 C3orf38 NSL1 FBXO5 MED24 UBE2L3 SMG1 GPX4 CMTR1 RAC1 TOMM40 EIF4E EXOC3 MCM3AP ZNHIT6 POP1 RCL1 DDX20 NOL7
ESF1 PPP1R2 KRI1 TAF2 GTF2H4 LTV1 RBM39 GALP SRSF10 YJU2B INCENP PFDN4 CCNB1 COPS4 DCTN3 RAD9A SLC35B2 RPL27A STAG1 RPLP1 UBAP1 ZC3H8 TTC1 GNB1L RPS5
NUP214 SUMO2 BANP TERF2 BUB1 EIF4A1 CHCHD4 CENPC CACTIN VPS13D AFG2A H2BC14 TTC4 PI4KA PSMC4 ACTR10 PSMC1 VPS52 GEMIN4 YARS2 DDX18 TTK RPS15 ROMO1 TAF8
PWP1 PDAP1 MED18 UBALD1 GET1 UBE2D3 RPE HAMP LSM4 TELO2 EP400 PFN1 RPL13 TBC1D3B TACC3 RPL36 NPAT CENPH METTL3 AK6 GBF1 SF3B2 ORC5 SNRNP40 TMEM258
DDX6 CMPK1 ETFB FTSJ3 WDR24 HSCB TICAM2 RTF2 FGFR1 GTF2E2 CTR9 LCE1C RPL36AL PIK3C3 MED20 PSTK XRCC5 EXOSC1 GMNN UNC50 SKP2 MED28 ATP6V1C1 PRPF3 CWF19L2
EMC1 GTF2F2 MIS18BP1 DENR GTF3C2 TEAD1 PRPF4 H2BC4 RIOK2 RPL17-C18orf32 PAF1 PSMB1 PSME1 MRTO4 CDAN1 CHMP7 PPY CHCHD1 DIS3 MPHOSPH10 RBBP8 MAD2L2 CCT7 EEF1G HMGN2
CHGA TNNT2 CIAPIN1 WBP1L PSMC2 CCDC59 NBPF3 INTS14 NOL11 CCNK OR5K2 RMI1 STIL HGS RPN2 TAF1D IFITM3 TMED7 ZFP90 FXN U2SURP ORC1 MED10 TSG101 ADAT2
H2AC18 EIF3H NOP9 PDCD2 ICE2 GNL2 INTS8 RICTOR NUCB1 GRWD1 ANKRD20A2P MCM3 OR1J1 PHAX CWC27 AQP7 POLD2 RPL7L1 ACSL3 YBX1 CBX1 FNTA EPN3 IPO9 TUBB8
RTTN ZNF254 MYO1H MLST8 UBC SPRTN CPSF6 KLC2 RINT1 ZSCAN20 ATP6V1G1 ZC3H18 NAA35 LSG1 SRP68 H2BC13 RGP1 ALG1L1P NSMCE2 PPP1CB INTS5 RPL28 TRMT5 SNAI2 RAD17
NUBP1 TAF1B BDP1 SNIP1 NKAPD1 ALYREF FOXK1 CWF19L1 CDC40 SUPT4H1 RPS2 CSNK1A1 EP300 NSMCE3 EEF2KMT SYT1 TUBGCP6 PTPMT1 GNL3 PCYT1A ICE1 METAP2 MYBL2 IPO7 H2AC12
YAE1 FIP1L1 BOP1 DSCR4 ELP6 TMED8 LARP1 RPL34 BNIP1 SLC39A5 EIF3M PNN THAP12 EIPR1 ATF4 STRN ANAPC13 NUP35 FGF10 OR8D1 NUP153 CSTF3 RGPD6 AGAP5 UBA52
DLG5 ARRB1 IFITM2 NUDC NUCLEOLIN EIF4G1 PI4KB OR4F4 DR1 TPRKB ZNF728 H2AC20 OR7D4 LSM10 RRS1 TTI2 ARF4 H2AC13 RRN3 ZW10 COIL ATRIP MYBBP1A ZNF317 RPP38
WDR7 OR1E2 CFAP20 PSMD8 EIF5B ISG20L2 TTF2 NFYC TPP2 DCLRE1B DEK RRP15 EXOSC3 TPT1 TAF12 RANBP2 OR2T3 FAM86B1 GOSR2 NBPF11 IYD MCRS1 ACIN1 NUP98 GRAMD1A
VPS45 RHEB NFYB GINS3 TP53RK GOLGA6A GABPA TBL3 THOC1 AHCY BCAR1 GTF2H2 ATP5MF TMEM184A SLC35B1 NUP107 NAA20 COPS2 NUP54 ANAPC10 SP2 SRP19 PLA2G10 ZCCHC9 PYM1
CREBBP GABPB1 UPF1 RPS21 ACTR3 CCDC174 RHOA NCAPD2 RNF14 OR1D2 EXOC4 EMC7 ATP6V1D PLEKHG3 CADM4 TUBA1A CLSPN RUMY2 PDGFRA POLR3D NDUFAB1 GEMIN7 CD2BP2 RRP7A RTRAF
TEDC1 ZFP36L1 LURAP1L SLC9B1 MRPS21 GOLGA8K JUN TAF10 OSTC CYCS RPS27 C19orf53 ACOT12 KLHL11 AFG3L2 DHX16 SRCAP PAXIP1 HNRNPA2B1 PRDM10 CDCA3 H2AC6 H2BC6 SMUG1 SNRNP48
NOS1AP ERVW-1 USP39 KANSL2 HS6ST1 TNNT1 GPI INTS2 RAD51D C9orf78 PTPN11 HAUS8 VEZT FOXM1 BCL11B LIN9 TIMM44 NUDCD3 KRTAP5-7 BRCA1 YPEL5 TSEN2 FOSL1 TSFM ARPC2
DOCK10 ENO1 CHTF8 SDAD1 TEX10 EXT1 GFER UTP25 ARF6 BARD1 CHLSN ABCF1 EGLN2 ACTR1B RBM42 UTP11 PGS1 NCKAP1 NOTCH2NLA RBAK-RBAKDN H2BC15 NOM1 EIF2B5 NELFCD PPRC1
SDC1 EIF3F KCNC3 VPS41 ZNF676 PNKP BCLAF1 WDR25 COG1 VPS72 GSDMA RABIF SOD2 NELFE SRF THAP11 OR7A17 ERCC3 PC DDX24 MYADM SKA1 EFL1 VMP1 ARGLU1
SMARCA5 CNOT1 NOLC1 PRKAR1A UBE2N H2BC10 RPL6 WTAP CCDC144NL DCTN4 AIDA KIF14 EWSR1 ARID3A PPIA ASB4 DPY19L2 PSD4 RPL41 DNAJA3 CENPL ZNHIT3 ZNF382 FBXO42 GTF3C5
TAF3 CRACD POGZ SLC25A10 AKIRIN2 PRRC2A GEMIN2 NFRKB ESS2 BCCIP USP7 HOXD13 POTEI NPIPA5 RNPS1 MED21 POMP MRE11 XRCC3 PLEKHN1 USH1G EEF1B2 THOC5 KAT5 PSMG1
BTF3 BRF1 GTF2H3 CRIPTO DLG1 ZFP69B MRPL53 PDPK1 OR7A10 KRTAP4-2 PPP1CA RHOQ CTBP2 RBM33 TIMM29 DDX52 PDCD6 FAM32A H2BC3 LSP1 SFSWAP FMC1-LUC7L2 SRFBP1 MCMBP IFT70A
TRMT61A NPHS1 ELP1 OR2M3 SART1 DDX27 NUMBL PPIL2 DTYMK ZNF468 AASDHPPT ADAM11 PPM1E GOLGA6L6 DDX46 RFC4 PRKRIP1 TGFB1I1 COG7 H2AC14 ATP6V1H CLDND1 SRPRA TUBE1 METTL1
FAM133B RPL30 TRPV3 CFD WNK1 MIOS NUDT4 TIMM13 H3C13 BTBD9 DNTTIP2 CACNB3 NCAPH ZBTB17 SUCO ST20 MRPL27 RBX1 SAP130 MOG UCHL5 POU5F1B ZWINT MOCS3 INTS13
DROSHA BTF3L4 CENPT TIMCC RNF8 MRPS27 GTF3C3 PPAN-P2RY11 NOP53 SGSM2 PRR5-ARHGAP8 TAMM41 DICER1 GTF2H1 EGLN1 CENPS NOL12 WDR83 ELP3 C1D ITGB7 OR6F1 EIF4G2 RNF5 PTTG1
SLC35G6 MICALL1 TIMM22 MRGBP ELOC UBE2C COG6 SMARCB1 ATP5F1D DDN TIMM23 ZBTB4 SMG7 CINP NPB SLC7A8 SCD IDI2 NCOA4 OR2T4 PSMG2 PIK3R4 INS EXOC1 TMEM150A
RAD51C TMEM82 LINC03040 WDR36 SCAF1 COP1 H2AC4 SETDB1 SRRT ZNF253 GPHRA PDE4DIP POM121 ZNF442 EXOC7 TIMM17A ADSL MED29 CWC25 RTF1 CERS2 DHX29 SLC4A5 TAF1A PGD
E4F1 WDR33 SUDS3 KANSL1 GATAD2A PTPA DIMT1 SUGP1 HMGA1 KRT10 BCAS2 DIDO1 CUL3 NAA25 RNF20 MKNK1 PABPN1L TMSB10 USP37 KPNA6 DMRTA2 PCDH1 ORC4 HECTD2 TADA1
TEPSIN LINC03124 CORO7-PAM16 UVRAG RPS19BP1 ERICH6B ZNF763 PTCD3 CAMLG WSCD2 OLFML3 ORC3 MARS2 HOXA13 CDC26 SPDYE2 NSMCE4A DCTN1 H2AZ1 CYFIP1 CXCL14 ACHE RBSN EDAR PNO1
GGNBP2 DHX35 RSRC2 729574 PHF12 PPP2CA CASC3 WBP1 UBXN4 CAPRIN2 LRRC37B LENG8 STRAP SEC62 POP4 ANLN CAP1 YPEL1 MFN2 TOR2A DDX1 CENPP NGDN ZNF692 ZNF480
HLA-C ASNS H3-3A EXOC8 DOLK INO80B LIN54 NPEPPS SNRPA GPR17 TRNP1 KATNB1 HAPLN2 H2BC17 RRP9 SPAG5 OR1J4 WRAP53 MED31 TAF6L PRR12 BOD1L1 CMIP DHX36 FBLIM1
DDTL KIF2C SURF6 FOXL2 COG8 TUBA3D NPM1 TSEN34 NOPCHAP1 RAC3 C1QTNF4 APC TDP2 C1orf216 RNF123 NOC2L OR10Z1 COASY MRPL12 KDM8 ADRM1 ABT1 CDC25B ILK ELOA3BP
SLBP NPM3 CENPE COG4 UBE4B MRPL10 UPF3A RCOR1 GTF2A1 USF2 RBMS1 PNISR ECT2L NRBP1 TMED2 OR51E1 CDK12 GTF2I ANGEL1 ELMO2
